CHEMBL570596
Homo sapiens, Enrichr library Proteomics Drug Atlas 2023

Set type: proteins whose abundance changes after treatment with a compound
Resource: https://www.nature.com/articles/s41587-022-01539-0

Up-regulated or higher (140):
ABHD18, ABTB1, ADGRF1, ADIPOR1, ALDH1A1, ALDH1A2, ALDH1A3, ALG6, ALPK3, ANTKMT, AREG, ASNSD1, ATP6V1F, AZGP1, B4GALT3, BBS1, BCAR3, BRWD1, CCN3, CCPG1, CDK2AP1, CDK6, CDKN1B, CERK, CHAC1,
CKS1B, CNEP1R1, CST6, CYP1A1, DALRD3, DCBLD1, DCLRE1C, DDIT4, DNAH12, DNAJB4, DSE, DUSP7, E2F8, ENTR1, ERBB4, EREG, F10, FAM171A1, FAM171A2, FAT1, FBXO17, FBXO31, FLYWCH1, FOSL2, FTL,
FZD1, GALNT5, GAS2L3, GDA, GIGYF1, GINM1, GPAT3, GPRASP2, GRK5, GSTZ1, HAL, HAS3, IL17RB, IL6ST, ITGB1BP1, JADE1, KIF16B, KMT2B, KSR2, LARP6, LENG9, LIPA, LIPH, MAFG, MARCHF7,
MCOLN1, MCRIP2, MED28, MFAP3L, MOSPD3, MSANTD2, MSLN, MT1X, MT2A, MYH6, NCKAP5L, NECAB3, NR2F2, NR3C1, NRP1, ODC1, ORC1, OSER1, OTUB2, OTUD5, PIP, PKHD1L1, PRAG1, PTPN21, RABAC1,
RAET1G, RBM42, RETREG1, RGPD8, RIPK4, RNF8, RSL24D1, RTN4RL2, SDC1, SEC24D, SEMA7A, SERPINC1, SGCB, SLC19A2, SLC25A28, SLC7A11, SMAD3, SNTB1, SP110, SQSTM1, SRD5A3, SSR4, STK17A, SUPT7L, TBC1D25,
TECPR2, TINAGL1, TMEM9, TUFT1, TULP3, VASN, VDR, WSB1, WWC2, WWOX, ZNF239, ZNF561, ZNF611, ZNF7, ZRANB1

Down-regulated or lower (142):
- AASS (aminoadipate-semialdehyde synthase)
- ACTN2 (actinin alpha 2)
- ACVR2A (activin A receptor type 2A)
- ADCY9 (adenylate cyclase 9)
- AHR (aryl hydrocarbon receptor)
- AKAP6 (A-kinase anchoring protein 6)
- ANKRD40 (ankyrin repeat domain 40)
- ANKS6 (ankyrin repeat and sterile alpha motif domain containing 6)
- APOBEC3B (apolipoprotein B mRNA editing enzyme catalytic subunit 3B)
- ARHGEF17 (Rho guanine nucleotide exchange factor 17)
- ARID5B (AT-rich interaction domain 5B)
- ARMCX5 (armadillo repeat containing X-linked 5)
- ARSK (arylsulfatase family member K)
- ATXN3 (ataxin 3)
- B4GALT5 (beta-1,4-galactosyltransferase 5)
- BCAM (basal cell adhesion molecule (Lutheran blood group))
- BORCS7 (BLOC-1 related complex subunit 7)
- CC2D2A (coiled-coil and C2 domain containing 2A)
- CCN2 (cellular communication network factor 2)
- CD63 (CD63 molecule)
- CDC37 (cell division cycle 37, HSP90 cochaperone)
- CERS4 (ceramide synthase 4)
- CILP2 (cartilage intermediate layer protein 2)
- CLGN (calmegin)
- CMTM4 (CKLF like MARVEL transmembrane domain containing 4)
- CPN1 (carboxypeptidase N subunit 1)
- CYBRD1 (cytochrome b reductase 1)
- D2HGDH (D-2-hydroxyglutarate dehydrogenase)
- DBNL (drebrin like)
- DEPTOR (DEP domain containing MTOR interacting protein)
- DKK1 (dickkopf Wnt signaling pathway inhibitor 1)
- DLG1 (discs large MAGUK scaffold protein 1)
- DPY19L2 (dpy-19 like 2)
- EDEM2 (ER degradation enhancing alpha-mannosidase like protein 2)
- EGFL7 (EGF like domain multiple 7)
- ENO1 (enolase 1)
- ERO1B (endoplasmic reticulum oxidoreductase 1 beta)
- FADS1 (fatty acid desaturase 1)
- FAM133A (family with sequence similarity 133 member A)
- FAM20C (FAM20C golgi associated secretory pathway kinase)
- FDFT1 (farnesyl-diphosphate farnesyltransferase 1)
- FIG4 (FIG4 phosphoinositide 5-phosphatase)
- GRAMD1A (GRAM domain containing 1A)
- HAPLN3 (hyaluronan and proteoglycan link protein 3)
- HERC6 (HECT and RLD domain containing E3 ubiquitin protein ligase family member 6)
- HLA-F (major histocompatibility complex, class I, F)
- HMGCR (3-hydroxy-3-methylglutaryl-CoA reductase)
- HPCAL4 (hippocalcin like 4)
- HSD11B2 (hydroxysteroid 11-beta dehydrogenase 2)
- HYKK (hydroxylysine kinase)
- IFIT1 (interferon induced protein with tetratricopeptide repeats 1)
- IL17RA (interleukin 17 receptor A)
- KIAA0753 (KIAA0753)
- KIF21B (kinesin family member 21B)
- KITLG (KIT ligand)
- KLF3 (KLF transcription factor 3)
- LAMA3 (laminin subunit alpha 3)
- LINGO1 (leucine rich repeat and Ig domain containing 1)
- LPCAT1 (lysophosphatidylcholine acyltransferase 1)
- LTN1 (listerin E3 ubiquitin protein ligase 1)
- MAN2C1 (mannosidase alpha class 2C member 1)
- MCRIP1 (MAPK regulated corepressor interacting protein 1)
- MED8 (mediator complex subunit 8)
- MERTK (MER proto-oncogene, tyrosine kinase)
- MEX3C (mex-3 RNA binding family member C)
- MID1IP1 (MID1 interacting protein 1)
- MRC2 (mannose receptor C-type 2)
- MSX1 (msh homeobox 1)
- MYBL1 (MYB proto-oncogene like 1)
- MYH3 (myosin heavy chain 3)
- MYL3 (myosin light chain 3)
- NDUFA11 (NADH:ubiquinone oxidoreductase subunit A11)
- NDUFA12 (NADH:ubiquinone oxidoreductase subunit A12)
- NDUFA2 (NADH:ubiquinone oxidoreductase subunit A2)
- NDUFA3 (NADH:ubiquinone oxidoreductase subunit A3)
- NDUFB8 (NADH:ubiquinone oxidoreductase subunit B8)
- NDUFS5 (NADH:ubiquinone oxidoreductase subunit S5)
- OGG1 (8-oxoguanine DNA glycosylase)
- ONECUT2 (one cut homeobox 2)
- OSMR (oncostatin M receptor)
- P4HA1 (prolyl 4-hydroxylase subunit alpha 1)
- PBXIP1 (PBX homeobox interacting protein 1)
- PDCD4 (programmed cell death 4)
- PEX19 (peroxisomal biogenesis factor 19)
- PIK3CD (phosphatidylinositol-4,5-bisphosphate 3-kinase catalytic subunit delta)
- PLIN2 (perilipin 2)
- PPARD (peroxisome proliferator activated receptor delta)
- PRDX4 (peroxiredoxin 4)
- PSEN2 (presenilin 2)
- PTGES (prostaglandin E synthase)
- PYGM (glycogen phosphorylase, muscle associated)
- RAB40C (RAB40C, member RAS oncogene family)
- RFXAP (regulatory factor X associated protein)
- RIOK1 (RIO kinase 1)
- RMDN2 (regulator of microtubule dynamics 2)
- RNF145 (ring finger protein 145)
- RNF220 (ring finger protein 220)
- RWDD3 (RWD domain containing 3)
- S100A4 (S100 calcium binding protein A4)
- SEL1L3 (SEL1L family member 3)
- SELENOT (selenoprotein T)
- SEMA3B (semaphorin 3B)
- SEMA3C (semaphorin 3C)
- SEMA4D (semaphorin 4D)
- SERF2 (small EDRK-rich factor 2)
- SERPING1 (serpin family G member 1)
- SETD5 (SET domain containing 5)
- SKIL (SKI like proto-oncogene)
- SLC1A1 (solute carrier family 1 member 1)
- SLC41A3 (solute carrier family 41 member 3)
- SMIM12 (small integral membrane protein 12)
- SNAP91 (synaptosome associated protein 91)
- SOX4 (SRY-box transcription factor 4)
- SPPL2A (signal peptide peptidase like 2A)
- STARD5 (StAR related lipid transfer domain containing 5)
- TACC1 (transforming acidic coiled-coil containing protein 1)
- TACSTD2 (tumor associated calcium signal transducer 2)
- TANK (TRAF family member associated NFKB activator)
- TEC (tec protein tyrosine kinase)
- TMCC3 (transmembrane and coiled-coil domain family 3)
- TMEM14C (transmembrane protein 14C)
- TMEM205 (transmembrane protein 205)
- TMEM208 (transmembrane protein 208)
- TMEM231 (transmembrane protein 231)
- TMEM51 (transmembrane protein 51)
- TMLHE (trimethyllysine hydroxylase, epsilon)
- TMPO (thymopoietin)
- TPCN1 (two pore segment channel 1)
- TPM1 (tropomyosin 1)
- TRIM9 (tripartite motif containing 9)
- TSPAN6 (tetraspanin 6)
- TSTD1 (thiosulfate sulfurtransferase like domain containing 1)
- TYSND1 (trypsin like peroxisomal matrix peptidase 1)
- UBE2F (ubiquitin conjugating enzyme E2 F (putative))
- UGCG (UDP-glucose ceramide glucosyltransferase)
- VSNL1 (visinin like 1)
- XIRP1 (xin actin binding repeat containing 1)
- ZBTB49 (zinc finger and BTB domain containing 49)
- ZFP64 (ZFP64 zinc finger protein)
- ZKSCAN4 (zinc finger with KRAB and SCAN domains 4)
- ZNF367 (zinc finger protein 367)
- ZNF414 (zinc finger protein 414)
